Organism: Mus musculus (genes given as human orthologs)
Source: ChEA3 benchmark signatures
Content: genes that go up after a single transcription factor is knocked out, knocked down or overexpressed (GEO study)

Genes (216):
ABRACL, ACTA2, ACTG1, ACTR2, ANXA1, ANXA5, ATP5F1B, ATP5MK, ATP5PB, ATP5PD, ATP5PO, BGN, BLOC1S2, BTF3, CALCOCO2, CALD1, CALM1, CALR, CANX, CAV1, CCN2, CCNG1, CD44, CDH11, CDKN1A,
CIAO2A, CKB, CKS2, CLIC1, CNIH1, CNN2, COA3, COL1A2, COX4I1, COX7A2, CPE, CRIPTO, CSTB, CTSD, DPPA3, DSTN, DYNLL1, DYNLT3, ECM1, EEF1E1, EI24, EIF1, EIF2S1, EIF2S2, EIF3E,
EIF4A1, EIF4A2, ESD, FABP5, FAM25C, FN1, FNTA, FYRD1, GABARAPL2, GCSH, GNG10, GNG11, GPX1, GPX4, GREM1, GSN, GSTO1, GSTP1, H19, H2AZ1, H2BC13, H2BC4, HINT1, HMGA2, HNRNPH1,
HSPA5, HSPA8, IDH1, IGFBP2, ITM2B, JPT1, KLHL13, LAPTM4A, LDHB, LEFTY1, LEFTY2, LGALS1, LSM5, LYPLA1, MAD2L1, MANF, MREG, MRPL22, MRPS24, MYL9, NAA20, NACA, NDUFB9, NME2, NPL,
NPTN, NR1I4, NUDCD2, OTX2, P4HB, PAIP2, PDCD10, PDPN, PHB1, PIN1, PNO1, POMP, PPIA, PPIB, PRDX1, PRDX2, PRSS23, PSMA5, PSMA6, PSMA7, PSMB3, PSMB6, PSMD14, PSME2, PTGS2,
RACK1, RAN, RAP1B, RBM7, RPL10A, RPL12, RPL15, RPL19, RPL22, RPL22L1, RPL26, RPL27, RPL31, RPL32, RPL34, RPL35, RPL35A, RPL36, RPL38, RPL39L, RPL7, RPL7A, RPL9, RPLP0, RPS10,
RPS11, RPS12, RPS13, RPS15, RPS15A, RPS19, RPS24, RPS27A, RPS27L, RPS5, RPS8, RPS9, S100A10, S100A4, S100A6, SAR1B, SAT1, SEC61B, SELENOK, SELENOW, SERINC1, SERPINE1, SERPINE2, SET, SH3BGRL,
SKP1, SLC25A20, SLC25A4, SNHG3, SNRPE, SPARC, SPP1, SPTSSA, SQSTM1, SRP14, SSR3, TAGLN, TCEA1, TCEAL9, THBS1, TIMM23, TIMP1, TIMP2, TMA7, TMEM50A, TMSB4X, TNC, TOMM20, TOMM5, TPM1,
TPM2, TPM4, TUBA1A, TVP23B, TXNDC17, UBALD2, UBE2A, UPP1, UQCRC2, VBP1, VIM, WSB1, XBP1, YWHAE, YWHAQ, ZNHIT3

Experiment: KLF5 KO MOUSE GSE9244 CREEDSID GENE 580 UP
